# CPC013 HCC515 6H-s1452-10.0

Organism: Homo sapiens
Source: Enrichr library LINCS L1000 Chem Pert
Set type: genes differentially expressed after treatment with a drug or compound
Resource: https://clue.io/

Up-regulated or higher (52):
- CFAP45 (cilia and flagella associated protein 45)
- LRPAP1 (LDL receptor related protein associated protein 1)
- CCND2 (cyclin D2)
- HOOK2 (hook microtubule tethering protein 2)
- NOTCH1 (notch receptor 1)
- EPS8 (EGFR pathway substrate 8, signaling adaptor)
- CHRDL1 (chordin like 1)
- ARHGAP12 (Rho GTPase activating protein 12)
- BRF2 (BRF2 general transcription factor IIIB subunit)
- DLGAP4 (DLG associated protein 4)
- B4GALT3 (beta-1,4-galactosyltransferase 3)
- COL1A1 (collagen type I alpha 1 chain)
- PTK2B (protein tyrosine kinase 2 beta)
- PMP22 (peripheral myelin protein 22)
- NUDT21 (nudix hydrolase 21)
- TRIM13 (tripartite motif containing 13)
- ITPKA (inositol-trisphosphate 3-kinase A)
- ARID5B (AT-rich interaction domain 5B)
- GINS2 (GINS complex subunit 2)
- EP400 (E1A binding protein p400)
- KLF3-AS1 (KLF3 antisense RNA 1)
- ASGR2 (asialoglycoprotein receptor 2)
- APOD (apolipoprotein D)
- ALG8 (ALG8 alpha-1,3-glucosyltransferase)
- DSG2 (desmoglein 2)
- GHRHR (growth hormone releasing hormone receptor)
- CCL18 (C-C motif chemokine ligand 18)
- ARMH3 (armadillo like helical domain containing 3)
- CGREF1 (cell growth regulator with EF-hand domain 1)
- GNB5 (G protein subunit beta 5)
- HSPH1 (heat shock protein family H (Hsp110) member 1)
- SORBS3 (sorbin and SH3 domain containing 3)
- NPBWR2 (neuropeptides B and W receptor 2)
- CA12 (carbonic anhydrase 12)
- CBFA2T2 (CBFA2/RUNX1 partner transcriptional co-repressor 2)
- MRPL24 (mitochondrial ribosomal protein L24)
- APOC4 (apolipoprotein C4)
- PLA2G2E (phospholipase A2 group IIE)
- RAB27A (RAB27A, member RAS oncogene family)
- NPAS1 (neuronal PAS domain protein 1)
- ABL1 (ABL proto-oncogene 1, non-receptor tyrosine kinase)
- CD44 (CD44 molecule (IN blood group))
- BRCA2 (BRCA2 DNA repair associated)
- ARHGAP28 (Rho GTPase activating protein 28)
- NAXD (NAD(P)HX dehydratase)
- ATRX (ATRX chromatin remodeler)
- ABHD2 (abhydrolase domain containing 2, acylglycerol lipase)
- BATF (basic leucine zipper ATF-like transcription factor)
- COPS7A (COP9 signalosome subunit 7A)
- GLRX (glutaredoxin)
- STK10 (serine/threonine kinase 10)
- CCR9 (C-C motif chemokine receptor 9)

Down-regulated or lower (36):
- API5 (apoptosis inhibitor 5)
- BCL7A (BAF chromatin remodeling complex subunit BCL7A)
- CD4 (CD4 molecule)
- DTNA (dystrobrevin alpha)
- EED (embryonic ectoderm development)
- HAVCR1 (hepatitis A virus cellular receptor 1)
- HTR3A (5-hydroxytryptamine receptor 3A)
- IGFBP1 (insulin like growth factor binding protein 1)
- IGFBP2 (insulin like growth factor binding protein 2)
- IL22RA1 (interleukin 22 receptor subunit alpha 1)
- IQCH (IQ motif containing H)
- ITCH (itchy E3 ubiquitin protein ligase)
- ITIH4 (inter-alpha-trypsin inhibitor heavy chain 4)
- KCNK7 (potassium two pore domain channel subfamily K member 7)
- KDR (kinase insert domain receptor)
- KIF5C (kinesin family member 5C)
- KLHL26 (kelch like family member 26)
- LRCH1 (leucine rich repeats and calponin homology domain containing 1)
- NCK2 (NCK adaptor protein 2)
- NQO2 (N-ribosyldihydronicotinamide:quinone dehydrogenase 2)
- PDE4DIP (phosphodiesterase 4D interacting protein)
- PDIA6 (protein disulfide isomerase family A member 6)
- PPFIBP2 (PPFIB scaffold protein 2)
- PPIA (peptidylprolyl isomerase A)
- PPID (peptidylprolyl isomerase D)
- PRKCI (protein kinase C iota)
- RNASEH2A (ribonuclease H2 subunit A)
- SERPINB13 (serpin family B member 13)
- SLC29A1 (solute carrier family 29 member 1 (Augustine blood group))
- SLC38A6 (solute carrier family 38 member 6)
- SLC3A2 (solute carrier family 3 member 2)
- SPINK2 (serine peptidase inhibitor Kazal type 2)
- TCF12 (transcription factor 12)
- WDR7 (WD repeat domain 7)
- ZNF821 (zinc finger protein 821)
- ZNF862 (zinc finger protein 862)
